Pou2af1 OE mouse GSE12421 sample 2313
Mus musculus, Enrichr library Gene Perturbations from GEO

Study: GSE12421
Set type: genes differentially expressed after knockdown, knockout, mutation or overexpression of the named gene
Resource: http://www.ncbi.nlm.nih.gov/geo/

Up-regulated or higher (301):
Echs1, Atl2, Prl3c1, Pxt1, Ctsj, Rce1, Phlpp1, Pstk, Gatm, Spry4, Mrpl10, Esm1, Dpm2, 1700097M23Rik, Prdm9, 1810009A15Rik, Galntl5, Myh11, Ebp, Nhp2, Nap1l5, Pcdh9, Prl3a1, Acbd5, Zscan5b,
Sp3, Oc90, Gm11702, LOC100505161, Mcub, Lypd8l, Tpo, Klrg1, Ca11, Hoxa5, Ighg, Arhgdig, Slc15a3, Ago2, Rbm20, Zfp655, Gtf2e1, Vps50, Fzd2, Ankle2, Slc8b1, Mtcp1, Ca1, Casp8ap2, Fgf15,
Tax1bp3, Saxo4, Eri1, Zfp119a, Cirsr, Celsr1, Slain2, Tmem263, Tnfrsf13c, P3h1, Muc2, Abhd2, Kars1, Serpinb2, Hspa8, Hivep3, Rexo1, Fam227a, Chek2, Cd24a, Ctbp1, Birc2, Fam174b, Mvb12a, Asic2,
Gm11149, Rheb, Pitx1, Serf1, Calml3, Btrc, Gabarapl1, Klf15, Zfp385a, Trpc4ap, Eef2, Hdac7, Cxxc1, Plekhh2, 7420700N18Rik, Foxk2, Egln2, Lyzl4, Tatdn3, Adat2, Krtap6-3, GM10083, Ppp1r37, A930018M24Rik, Trrap,
Hnrnpa0, 1110038F14Rik, Msrb1, Rnf139, Scgb2b27, Tubgcp2, Hoxc13, Gnaz, Vps18, Gapdh, Thoc2l, Rassf3, Map2k1, Nt5c2, Slc1a7, Zbtb8a, Dmxl2, Atic, Haus1, Chd1l, Sema7a, Ndufa9, Nup88, Gm4076, Rpl9,
Rs1, Phxr1, Ppp1r7, 2900027M19Rik, Phgr1, Caap1, Ifng, 6720475J19Rik, Tsix, Pla1a, Mmp8, Ncoa1, Klhl2, Glcci1, C2, Srsf5, Rsad1, Arf3, Il9r, Serpina1b, Derl3, Sumo3, Zc3h8, Zswim3, Tspan1,
Trmt5, Lrpap1, Kcna3, 4933426B08Rik, Dync1i1, Gm6277, Ephb6, Ear3, Kcnj13, Rlf, Coa5, Trim16, Ccl5, Scrg1, Dtx3, Hpgds, Spint2, Nnmt, Gcsam, Slx9, Ptpn3, Taf7, Rpia, Nenf, Ring1,
Tep1, Fkbp14, Pira1, Bspry, Erh, E030042O20Rik, 4930443O20Rik, Kifc5b, Clec7a, Dynlt5, Nat8f1, Chd3, Itga9, MARC2, Alg3, Pbdc1, Gch1, Ndufa8, Agap3, Tmco5b, Slc44a4, Bpnt1, Mrpl1, Tmem147, Mapre1,
Haus8, Vmn1r172, Cops9, Rad51d, Fkbp4, Trpm6, Prep, Tmprss5, C230040D14, Chn1, Zfp518a, Nr0b1, Zgpat, Thap3, Sorbs1, Prps1, Rgs16, Limd2, Iigp1, Vmn1r45, Chd4, LOC269472, Unc5b, Kcnk4, Pram1,
Igll1, Bag3, Ccl6, Pecr, Dpp7, Zdhhc14, Plekho1, Rad1, Polr1f, Odf1, Gbp2b, Pprc1, AU022751, 2900005I04Rik, Prmt5, Limd1, Parp2, Scgb1b27, Klrb1a, Iyd, Gab1, Mrps10, Scn11a, Mrgbp, Srp9,
Cdan1, Blnk, Tada3, Rfpl4, Rhoj, Taf6, Isl2, Grik3, Dolpp1, Bcam, Pdxk, Hnrnph1, Zbed6, Vps39, Trex2, 2210016L21Rik, Arfgap1, Omg, Mettl5, Cux1, H1f8, 4930570G19Rik, Gfer, Cox14, Asgr2,
Spcs3, Ahi1, Dhcr7, Gm9918, Bdh1, Nkx2-6, Gsta4, Rgs14, Timm9, Poc1a, Plekhg2, Rnf150, Csrp1, Med9, Gtf2h3, Thsd1, Tmem216, Nsa2, 9030218A15Rik, Slc38a1, Pomp, AW413774, Sh2d1a, Cdkn2b, Grin2a,
Fpgs

Down-regulated or lower (299):
1110018F16Rik, 1700012A03Rik, 1700088E04Rik, 2900076A13Rik, 4930461C15Rik, 4930473M17Rik, 4930520O04Rik, 4933427I22Rik, 4933436F18Rik, 4933436I01Rik, 5830411J07Rik, 6430706D22Rik, 8430408J09Rik, 9130401M01Rik, Abcd4, Acat3, Acrbp, Acsm2, Actn2, Adamdec1, Alyref2, Ambp, Ampd2, Anapc2, Ankrd6,
Anxa9, Apof, Arhgap4, Arid3a, Art2a, Atoh7, Aurka, B3gat3, B4galt4, Babam2, Bmerb1, Bola2, Bpifb9b, Brox, C1qa, C3, C79329, Cacybp, Calcb, Casp12, Catsperz, Ccdc89, Ccl12, Ccl21a, Ccnl2,
Ccpg1, Cd163, Cd276, Cdc37, Cebpa, Cgn, Cibar1, Cklf, Cldn13, Clec2d, Cltb, Cntnap1, Col4a6, Cop1, Cops7b, Cpne1, Cpox, Cpt1a, Cpt2, Crlf1, Crppa, Cst12, Cstf2t, Ctsw, Cul9,
Cyb5r4, Ahrr, Cysltr1, D3Wsu106e, Dct, Defb1, Dhrs3, Diablo, Dll1, Dnph1, Dock11, Dsn1, Dtx1, Dubr, Dyrk1a, E330012B07Rik, Efcab3, Emc9, Eme2, Eno1, Epx, Ergic1, Ermap, Espn, Fadd,
Fam50a, Fbxl2, Fgd2, Fgf18, Fgfrl1, Fhl5, Fmc1, Fnbp1, Foxo1, Fus, Gabpb2, Gabrr2, Gas1, Gdf15, Gm10512, Gm8801, Gng12, Gpank1, Gps2, Gpx2, Gramd1a, Grk1, Gsto1, H2-Eb1, H2-L,
H2-Oa, Hadha, Hal, Hbb-bh1, Hdgfl2, Hilpda, Hook2, Hoxa9, Hsf2bp, Id1, Igkv6-15, Il13ra2, Ino80b, Itga2b, Itgbl1, Kcnj1, Kcnmb2, Kif1a, Klf1, Kprp, Lama1, Lcat, Lcmt2, Lcp2, Ldhd,
Leap2, Lhcgr, Llgl1, Lman1l, Lrrc14, Man2b1, Mapk8, Med23, Med30, Mfng, Mid1ip1, Mlxipl, Mmp1a, Pfn2, Mpl, Mrpl36, Mt3, Mybpc3, Naf1, Ncmap, Nebl, Nek3, Nkx2-5, Nkx3-1, Nme3,
Arc, Npc1, Nppc, Nr1h4, Nrn1, Nubp2, Nudt2, Oca2, Or2c1, Otp, P3r3urf, Pals1, Pam, Pex13, Pgghg, Pgpep1, Pim1, Pip4p1, Pla2g2c, Plch1, Plin4, Plod2, Plpbp, Pnoc, Ppid,
Ppnr, Praf2, Pramel13, Preb, Prkcq, Prph2, Prrx2, Ptpro, Rab18, Rad9a, Rai1, Ramp3, Ranbp9, Rbms1, Rcan3, Rcc1, Recql4, Reep4, Rgcc, Rgs1, Rhcg, Rmdn1, Rnu7, Rpl21, Rpl22,
Rsph1, Rtkn2, S100a6, Samt4, Sec61g, Selenof, Selplg, Sertad1, Shtn1, Slc16a7, Slc22a19, Slc22a26, Slc34a2, Sat2, Slc68a2, Slc8a1, Smyd2, Snai2, Sp1, STRA13, Stxbp2, Styxl1, Sult2a8, Sval1, Svep1,
Swsap1, Tbc1d9b, Tbk1, Tcaf2, Tef, Tent4b, Tktl1, Tmbim7, Tmem176b, Tmem245, Tmpo, Tpgs1, Tpte, Triap1, Trim21, Trim30a, Trim69, Trub2, Tsga13, Tssk3, Tubb6, Txk, Ube2a, Ube2d1, Ube2d3,
Ufm1, Upp1, Uqcc6, Vit, Vmn1r40, Vmn1r47, Vrk3, Vta1, Wdr45b, Wdr83, Wnt7b, Yif1b, Ythdf1, Zap70, Zbtb49, Zbtb7b, Zcchc10, Zcchc17, Zdhhc13, Zfp334, Zfp69, Zfp790, Zmynd10, Znrf1
